# BRD-K04875192

Organism: Homo sapiens
Source: Harmonizome dataset LINCS L1000 CMAP Chemical Perturbation Consensus Signatures
Set type: small molecule perturbation
Association: gene-small molecule associations by differential expression of gene following small molecule perturbation
Measurement: gene expression by L1000 assay

Increased expression (207):
OXSR1, HSP90B2P, TBC1D1, PHACTR1, NUP62, ITGB5, STK25, DENND5A, FBXL2, AGFG1, DSP, CYFIP1, RALBP1, PJA1, DPP3, ENC1, CEACAM6, HADHB, FTSJ1, SLC29A2, PPME1, SORBS2, BBS1, CNKSR1, NSD3,
NDUFA10, DDHD2, DYNC1I2, SCMH1, RAB1B, SEPTIN11, WSB2, WASF1, MLH1, EXD2, UBL3, ACTN1, ACTC1, LINC01963, MBTPS1, NUDT3, GYPB, PLPBP, CTAGE9, PYGL, HTATIP2, RIPK2, TMBIM1, EIF3F, C5,
CDK14, EFHD1, KAT5, CBR1, APOA2, NR0B2, PDS5A, GDI2, STUM, GLI3, STX1A, SENP6, HOXB3, ABI1, PPP1R13L, GOLGA4, PRCP, OBSL1, BST1, SLC12A8, LAMTOR3, PKM, SLC43A1, PPP1CA, ITGBL1,
SERPINA10, FZD5, POGK, BACE1, SPP1, TMEM248, EXTL2, METTL18, VAPA, EYA3, BDH1, LRRC31, FHL3, REPIN1, SHANK2, ERO1A, SPEG, DGKB, MAPK6, FLOT1, PFN2, ANO1, ALDH6A1, FTH1, DENND2B,
RPL22, C3AR1, ZBED5, EI24, RNF220, S100A7, CAPN1, PASK, LAPTM4B, ABCB6, KDM1A, EIPR1, NARS2, WIZ, MLPH, FAM193B, PPFIA1, TNFRSF14, PSMG1, SMARCA1, LSM1, TTC3, MYL12A, SSB, SPG21,
MYLK, KLHL26, LEPR, NAV2, RRAGB, KRTAP1-1, LIG4, MARK4, CD82, AKIP1, ERLIN2, PIK3C2G, LRP5, ETFB, PPP3CB, NNT, TRMT112, LY6G6D, MYL9, MSL3, TYW2, FGA, SF3B2, CPSF4, SERPINB8,
ABAT, NUCLEOLIN, DHPS, COL5A1, LMO7, KTN1, AGT, TBCB, MEF2C, SDR39U1, BLTP1, SEM1, ESRP2, TESMIN, CNGB3, MAPK1IP1L, FGB, MALT1, RPL34, KCTD7, RRAGD, ACKR5, RSU1, ATP1A1, SRRM1,
CXCL8, CYP2E1, NEAT1, ITIH2, GORASP1, UBE2Z, DMPK, NUPR1, ARMCX2, BCL11A, SOD2, MEA1, ZNF175, QSER1, SIAH2, MARCKS, NQO1, LMBRD1, STX7, CCND1, TPD52L1, IVNS1ABP, RRAGA, LRRC8D, PHLPP1,
RAB6A, TCL6, NFKB1, IL21, SF3B4, DLG4, SERBP1

Decreased expression (374):
GNLY, B3GALT5, RDH5, PIWIL2, SULT1B1, PAX7, BRME1, HHLA2, TRAIP, TRPC6, ALOX15B, ACTL8, PSPN, CCR4, CGB3, FANCC, KCNK13, PPY2P, SLC2A4, ADM2, RNF186, NBR2, CTSW, MVB12B, MC3R,
OR2J3, ZMAT5, S1PR5, XPO4, APOBR, CCNJL, CHST5, ZNF562, EMC9, MUC2, GRM2, MVK, IFI27, YWHAH-AS1, KIR3DL1, DBF4B, CASP5, HOXD1, MX1, PPP2R2D, HTR3A, TACO1, ZNF362, XCR1, LRRC19,
PVT1, SLC4A8, POLR2J4, NYX, OR11A1, ZNF8, MBTD1, RLBP1, IL18BP, MFSD11, PCSK5, PITPNM3, NPBWR2, CLCA1, ACSM1, DNMT3L, POLR1B, SLC46A3, NR5A1, CRYBB1, GUSBP3, MSH4, ANGPT4, SCN7A, TIGAR,
SCRT1, SHH, ZNF652, HOXD13, WNT1, ZG16, KCNMB4, POU2F1, SLC6A14, SYTL2, FAM90A1, GJA5, TREX2, TCP10L, REG3A, KIAA1614, GCM1, CNMD, MCHR1, REEP4, LOXL3, FN3K, MAPK4, SLC28A2, RPL13P5,
ZNF446, CRHR2, KCNE1, ALOX12B, TMEM143, RYR3, HUS1, SPINK2, DHRS2, KRT2, IFNW1, GS1-600G8.3, ZNF721, SOX18, H4C7, CEP57, NAT1, CCIN, PI15, QPCTL, MRPL41, ABCD2, NDUFA9, GDPD3, OR3A3,
ZNF711, TST, HLA-G, PRDX2, ATOX1, WBP4, MIPEP, POU3F1, PIK3C2B, CRYBB2, STK10, NOC4L, ATAD5, KLRG1, TARP, ZNF391, AQP7, SLC9A2, NPPC, CDH10, FBXW4P1, COQ8B, EPB41, HTR4, NEUROG3,
CASP1, ARR3, MAP4K1, SPINK4, HAUS2, CKAP2, SEMA6A, PRSS50, SAP18, GALR1, GPR173, KRT85, CTNND2, SHMT1, TNFRSF10B, UTF1, SLC26A3, PARP4, HTR1B, MPZ, TMBIM4, OPRD1, ACVRL1, RAP1B, CD8A,
BMP3, ABHD6, TGFBI, SLC47A1, PRF1, C10orf95, MIA, UQCR10, DSTYK, GRIA4, PAFAH2, NRIP2, ASPA, PLGRKT, THAP7, AFF2, STEAP1B, PDE6A, ZMYM2, H4C1, TFAP2C, P2RY4, GALR3, MPHOSPH8, PIGL,
L1TD1, TDRKH, CHRNA9, CHP2, DGCR6L, MOB3B, CCDC40, PGF, TSKS, TAOK1, UFM1, SI, ABO, CITED1, CYP2U1, CRYBG3, JPT1, MLN, GSC2, SPATA6, PTPRB, OLAH, GLYAT, PITPNC1, RCAN3,
INCENP, FAM215A, TEX10, CLDN11, ADGB, TAPBPL, TEX264, ZW10, TRPM8, FOXD3, HMOX1, HELLS, LRRC3, GPR157, KIF24, INVS, AVP, CXCR2, GALNT8, XPA, NPY2R, HOXC5, ACADS, HAPLN2, SSTR1,
CIDEA, ATOH1, EOLA2, NUP214, SIGLEC7, FAABTP, ALG5, CILK1, SLC25A30, CDON, ZNF510, NUP107, UPP1, EML1, SIGLEC1, FERRY3, FZD9, TP53TG1, CYB561D2, SSTR3, SLC19A3, NAT8B, BBS4, CDH5, AVPR2,
XPNPEP3, OR3A1, PLXNB3, NECAB3, ZNF271P, CCDC33, CIDEC, MYH15, ATP8B1, BRCA1, MYO16, PIGG, KIR2DL1, ZNF205-AS1, PDGFD, ARHGAP19, LORICRIN, ADAMTS9, COL9A1, FZD2, ERVMER34-1, BTBD18, OGN, SLC22A13, IL2RG,
COQ6, EGFR, MRPS11, BORA, ZNF385D, GIPC2, TIAM2, PCDHGC3, THOC5, NR5A2, NR2F2, PTCH1, KIR3DL3, PCDH8, ARSA, FDXR, GRIK4, CHRNA6, KRTAP1-3, DAZL, ZBTB33, OR2W1, KIF16B, CSH1, PSMB9,
SLC6A12, FBXO2, MMRN2, RYR1, PARPBP, ZNF701, CSHL1, SLC35F6, SPINT3, LSP1, CARD14, AANAT, RHBDD3, DEFA5, PSPC1, EFR3A, ANGPTL4, SLC9A3, DNAH3, LRP1B, PCDHA10, RPUSD2, FADS1, VEZT, COX5A,
ISOC1, RAB21, OR10J1, KIR2DL4, ECEL1, DCLK2, NANS, FGF4, CD3E, ATXN7L1, IL37, PSTPIP1, OAS1, DSC1, NDUFA8, SUV39H2, ZNF160, CD8B, CIAPIN1, GRK4, PLA2G2E, SEC14L3, SLC24A2, RASSF1
